Gene list: Selinexor _NCI-H661
Species: Homo sapiens
Database: Harmonizome dataset Tahoe Therapeutics Tahoe 100M Perturbation Atlas
Description: Selinexor perturbation in NCI-H661 cell line (Tahoe Therapeutics)
Set type: drug perturbation
Association: gene-drug perturbation associations by differential expression of gene following drug perturbation
Measurement: gene expression by RNA-seq

Increased expression (100):
PCLO, UACA, NTM, XPO1, TEAD1, STAT3, EEF2, CFL2, TSC22D2, ELF2, NGFR, IGF2BP2, ROBO2, NFKBIA, EIF3A, HNRNPA1, HIP1, ADAM9, GOLM2, ANXA5, TMF1, ERRFI1, TRIO, FXR1, CD55,
TENM3, FER, CNOT1, ARHGEF12, CASC3, CHST11, GSE1, PLOD2, HNRNPA2B1, OGA, NUP58, ACAP2, CCN2, PDGFC, RSRC2, POLA1, SPAG9, PCCA, UTY, OTUD7B, FAR1, ABCA1, MBOAT2, PPA2, DOT1L,
KMT2E, PRKAG2, CELF2, PUM2, RAD18, BCKDHB, EEF1A1, PCNX1, EIF4B, TMTC3, ZNF326, SCAF4, CDC27, NFE2L1, ZMYM4, HERC1, PPME1, PALM2AKAP2, DDB2, MAST2, PSME4, PPP2R2C, SRRM1, TNKS2, PPP4R1,
SUMO1, CCPG1, TXNRD1, MIER1, DIXDC1, CKAP5, STK38, HNRNPH3, ZNF638, MTREX, ASAP2, PER1, SS18L1, CRIM1, SEL1L, STAM, ADGRB3, MARK3, BAG6, EIF4G2, EHBP1, HNRNPDL, FHIP1A, NDUFV2, NBR1

Decreased expression (100):
VIM, TMSB10, GPC3, HSPA5, RPS16, ERBB4, PTMA, GAPDH, HSP90B1, RPS8, CDH6, RPL23, RPL35A, ACTG1, TPT1, RPS12, RPS6, PHIP, MDK, GNAS, COL1A2, BACH2, ROBO1, CALR, RPL37,
ISG15, RPL37A, COL11A1, ANKRD12, RPS19, PCDH9, B2M, CTNNA2, RPL11, RPL5, CADM2, PGK1, RPS27A, RPL12, RPL31, HCN1, ENO1, RPLP1, NR2F1, FNDC3A, ATRX, CTNNA3, LRRC4C, FTL, JMJD1C,
RPS3, SLIT2, PDE4D, TMSB4X, RPLP0, RPS13, YWHAB, PLEKHG1, RPL36A, PRKD1, APOE, FAM171B, ADGRL2, PEG10, MORF4L2, CAVIN1, STRN3, HMGB1, MAML2, MT2A, CDH10, PPP1R12A, HS3ST5, RPL9, SLC38A1,
RACK1, TMTC2, RPL34, IMMP2L, EIF1, PCDH7, INTS6, GULP1, PABPC1, RPS29, ARL6IP1, S100A10, RPLP2, BRWD1, RALGAPA1, RPL32, RPL38, NRG1, NPAS3, NALF1, RAB1A, ZC3H12B, ZNF292, PPDPF, CDH19
